MOG
Homo sapiens, Harmonizome dataset LINCS L1000 CMAP CRISPR Knockout Consensus Signatures

myelin oligodendrocyte glycoprotein. The product of this gene is a membrane protein expressed on the oligodendrocyte cell surface and the outermost surface of myelin sheaths. Due to this localization, it is a primary target antigen involved in immune-mediated demyelination. This protein may be involved in completion and maintenance of the myelin sheath and in cell-cell communication. Alternatively spliced transcript variants encoding different isoforms have been identified. [provided by RefSeq, Jul 2008] (NCBI Entrez Gene Database, 4340)

Link: https://ncbi.nlm.nih.gov/gene/4340
Set type: gene perturbation
Association: gene-gene associations by differential expression of gene A following perturbation of gene B
Measurement: gene expression by L1000 assay

Increased expression (249):
MAGEA3, DNAJA3, HS2ST1, CD40, A2M, TMEM158, JCHAIN, CDC20, SLC6A8, MAGEA12, CXCL14, NID1, PRDX2, CD320, ARNT2, MYBL1, PLA2G4A, KLRB1, AURKB, COL6A1, COPS7A, HCRT, CCR7, DPYD, PHB2,
GARS1, CHST2, ITK, DHRS11, SFRP1, ARG2, GPR171, GANAB, NELL2, ANPEP, FGFR2, ENO2, MOXD1, RNASEH2A, PLCB1, IFRD2, C1orf115, LGALS13, COL6A2, IL2RB, OLFM4, ADAT1, LYZ, FOXM1, FBL,
CDH3, TUBG1, HOXB7, EEF1A2, SRC, KIF18B, SUB1, MSX1, CA2, RRS1, CX3CL1, ATP6V0E2, BCHE, GIMAP6, CDCA3, IARS2, EPAS1, MYBL2, ASF1B, DLK1, ETFB, DEFA5, NRN1, SI, FABP1,
MCM2, CXCL12, ATAD2, MDFIC, RAD23B, BIRC5, LUM, CDCA4, GIMAP5, HBB, ATP1A1, CDC7, HOXB6, LMNB1, GIMAP4, PRAME, PDE8B, PIK3CD, ELAPOR1, HOXB2, PDE2A, RNF187, TMX4, ESR1, PCSK1,
SELENBP1, BRCA1, SLC4A1, SELL, HLA-DPA1, POU2AF1, SOAT1, CD96, STAT3, APOBEC3B, SLC16A1, UQCRC1, MT1G, CHI3L1, DAP, FOXG1, LPAR6, GPD1L, LAPTM4B, PRPF19, IL13RA2, SV2A, CHPT1, DEK, PAFAH1B1,
TNFSF4, PCSK1N, PRMT1, ADAMDEC1, ORC1, XPO7, TPI1, PAFAH1B3, MEX3D, SLC25A1, CD53, CCNA2, CLCA1, ESPL1, NRGN, SLC2A4RG, P4HB, GPC3, CALML5, DEPDC1, KRT15, LCP1, SERPINA1, GNAS, MEN1,
CENPF, LEF1, TRPS1, CD247, SNRPB, MMP2, OGFOD3, HS3ST3A1, CHN1, IGFBP5, AHSP, TAF15, COL1A2, KYAT3, PRRX1, MRTFB, NIBAN1, GTSE1, NEK2, CAV1, CALR, ALAS2, HHEX, TFAP2C, SNX5,
LRIG1, LMO3, IL27RA, SRSF1, GCG, NUCKS1, MMD, NMU, NPTX2, HMBS, IMPDH2, MAGEA1, LIG1, MSL1, HUWE1, SLC25A11, CPE, TGFBR3, MLF2, TPX2, TGFB1, FANCG, PTBP1, COQ2, HYOU1,
FBXO5, NCAPH, CTDNEP1, IQGAP2, KIF15, NES, NDC80, SSX2IP, DEFA6, PASK, PUM2, SPHK1, EIF3K, DCXR, GLOD4, AFP, G6PD, NUCB1, DLGAP5, MAP3K3, NHERF1, MT1HL1, HSPA8, RBM38, SMC1A,
TRMT5, CFI, UGT2B17, PACSIN2, PFAS, CCDC47, PDE3B, RPN2, PRKDC, TRIP13, KHSRP, NCAPG2, NRBP1, ZEB1, PCGF2, RIPOR2, HAPLN1, ALDOA, FABP6, KCNN4, JADE2, TCEA1, MT1E, MDK

Decreased expression (249):
MAP7, CXCL8, AREG, RPS4Y1, IFI27, TNNT1, FIS1, HSPB8, PLAAT3, IFI6, GPX2, PERP, DPYSL2, BIK, EIF1AY, ATF3, ASS1, SFRP4, CRIP1, SLPI, COBL, KDM5D, GADD45A, CSRP1, PAPSS2,
IER5, COMP, MX1, PLK2, APOD, INHBA, MBL2, PTPRD, LPAR1, YPEL5, ADIRF, GNAI1, CYB5A, NPIPB3, BMP4, CRYAB, HSPA2, IFIT1, MYOF, MEG3, SIK1, TFPI2, VAMP8, UGCG, GAS6,
IGFBP6, TIMM22, NOTCH2NLA, HTRA1, DDX3Y, MMP1, CLEC3B, LXN, PELI1, NID2, SCGB2A2, CFB, KLK6, LCN2, SERPINB2, RAB11FIP1, TRIM29, GPRC5A, BTG1, BAMBI, AMACR, RND3, TPPP3, OSBPL1A, TSPAN1,
PDE4DIP, MID1, ADAMTS1, MBD1, PTK2, SCGB2A1, MEIS1, PRSS23, UBE2L6, SPATS2L, TPSAB1, PTK2B, SYT1, HTATIP2, CST1, IPO13, KRT19, MYO1B, ADAM28, OAS1, H2BC5, DKK1, FRMD4B, CAPN3, ANXA3,
PHLDA2, THBS1, DUSP5, ESRP1, SYNE1, ME1, CXCL2, ICA1, H2BC12, ALDH7A1, PKP2, ISG15, AGTR1, CDKN1A, CYBA, CKS2, HMOX1, UPK1B, ZKSCAN1, NR4A2, CTSD, NUPR1, GALNT3, CTBP2, AKAP9,
SLC1A3, STC1, MATN2, PROM1, TBC1D8, THBS2, TUFT1, ASPA, ZBTB20, ATP8B1, CALB1, SLC16A4, ALDH8A1, KRT23, UCHL1, FXR1, CD14, PTHLH, RNF128, TMEM47, SLC38A1, ECM2, ATP6V1G1, CUX1, SGK1,
FILIP1L, TCN1, SERPINB1, CEACAM6, KLF6, PAN2, NCOA3, LIF, BASP1, MNAT1, WASL, MIR22HG, RRAS, PMAIP1, DSP, TBC1D12, SH3BGR, CSTA, FGF1, COX7A1, LYN, SCGB1D2, TNFAIP3, FHL2, CFD,
BUD31, CNTN1, SWAP70, AHR, SIX1, JMJD1C, COG7, DUSP1, SLC27A2, CAVIN3, KLF4, NAV3, KIAA0930, TSPO, SPRY2, AK1, CYP2J2, ZNF394, RALA, NEBL, KIAA0040, DKFZP586I1420, AGT, ARPC1B, NAMPT,
QDPR, IFT20, SIGLEC15, S100A8, PENK, RAPGEF5, MORC4, PRRG1, ZNHIT1, WSB1, TTN, HMGN3, CFH, F2RL1, RARRES1, TSC22D2, SH3GL3, DEPTOR, AP3S1, GATA6, PROS1, AHNAK2, PPP1R15A, RPS27L, CHST15,
AAMDC, NPR3, BBOX1, KLHL24, PIEZO2, RGCC, RTN2, FEM1C, ACOT13, DOCK9, ZNF721, AKR1C2, CHAC1, DAAM1, HP, DTX4, SMURF1, STK26, YBX3, CD55, ERMP1, FOSB, AOPEP, S100A11
